Gene list: BRD-K81642886
Species: Homo sapiens
Database: Harmonizome dataset LINCS L1000 CMAP Chemical Perturbation Consensus Signatures
Set type: small molecule perturbation
Association: gene-small molecule associations by differential expression of gene following small molecule perturbation
Measurement: gene expression by L1000 assay

Increased expression (230):
NIT1, CETN3, PEX12, EPHB4, ZFP37, ZNF334, MATCAP2, CFAP69, AGGF1, LOC155060, LPAR2, POLG2, MN1, PKD1, PTPN13, RPGRIP1L, ODAM, DHRS2, GAPDHS, COASY, KRIT1, IFT22, BBS4, S100A4, EYA1,
SYCP1, TXNL4B, BICC1, SKI, GAS1, PDZK1, BMPR1A, PLIN1, ROR2, PDS5B, CEP72, FKBP4, FBLN2, IFT70A, PTGIS, UPK1B, ITPR1, SIRT4, ZHX3, CCN5, COL1A1, MR1, PRRX1, CLEC2D, TNFAIP1,
SRPK2, CACNG5, PDE10A, FHOD1, SEMG2, FOXC1, CRB1, WNT2B, SLC35G2, NDUFB2-AS1, SMCHD1, HS2ST1, IRF2, CACNB4, FAT1, DRD1, CCT6A, SETX, SYNDIG1, VPS72, KCND3, ZNF226, ANKH, PAXIP1, LOX,
ZNF107, SEC23IP, HERC3, PEX11A, CACNA1G, SH2D1A, DZANK1, PIK3R1, ITGBL1, ECM2, BET1, NLRP1, GOSR1, ZNF248, ADAM12, COMT, FAM13C, NEK9, TP63, ZKSCAN7, ELN, TNFRSF8, CENPN, TRAPPC11, STAM2,
DGKB, IFI16, INPP1, MEGF6, RFX7, TTC33, PRDM12, DLGAP1, STK10, PDE9A, IAPP, DUSP2, KCND1, NUMB, SCARA3, DPY19L2P2, TMEM231, PIWIL1, NEMF, MXRA5, FOXA1, DDX23, SLITRK2, TRIP11, LNPEP,
LSM8, HGD, NDUFAF5, MAGEC1, ZNF177, MAGEB1, HAUS4, B4GALNT1, ZNF200, ARFIP1, ZNF112, FHIP2B, SDHAF3, GORASP1, TLE2, TYMS, SNX13, CYP1B1, LIMA1, NEK11, SHOX, FGB, ZNF280B, BMP1, MAGEA12,
ZC2HC1C, SPACA1, CPLANE1, HDAC3, NXT2, MRM2, ADIPOQ, KDM8, KIF26B, CCT6B, CACNA1C, PRR16, RTCB, PCDHA2, SEMG1, CCZ1B, PHF14, ASCC1, DNAAF11, FGFR1, ACTR3B, NAA11, MED31, DNMT3L, CFD,
GRM6, COL1A2, BCL9, ANGPTL2, STRN3, SGMS1, PCID2, GLRB, TNK2, STEAP1, TIMP4, IKZF2, RAN, POLR2J4, TRIM5, PCMT1, VPS54, FAHD2A, IPO13, MCCC2, MID1, DLX6, BBOF1, INSL4, IKBKB,
LRCH4, TRAPPC13, LRP2BP, LRCH3, PDIA5, XIAP, LRIF1, FCF1, WNT5A, DYNC2I1, VPS39, MAGEA3, UPF3B, MAGEB3, MPC2, INPP5A, ELK4, SULF1, MKRN3, BMERB1, FNTA, HMMR, GPR6, IRS1, HOXD9,
CAMK1D, SRD5A3, SLC35E1, ZNF287, GIN1

Decreased expression (244):
RNASET2, RPIA, IL18R1, DNASE1L3, ECHDC2, NDRG4, CSF3, ASAP2, NR1H2, NDUFA3, FLT1, SLC47A1, TBC1D17, CALY, LGALS2, EEF1A1, LAX1, TOMM20, RAPGEF5, CCRL2, BPHL, P2RX4, EHD4, CAVIN2, OR7C1,
ART4, MYOG, HOXA4, NAA16, PRDX2, ADAMTS8, GFRA3, PCYT2, PECR, ZNF787, DHRS12, FCGRT, MYH7B, RPL28, SELE, ACSS3, CHMP2A, SLC22A11, EPAS1, PEBP1, GBA3, RPRM, PHF11, SCAMP2, ROBO4,
DIAPH2, COX6A1, IL33R, TOLLIP, HS1BP3, TNFRSF10D, ITM2B, NMRK2, C1orf115, HOXA5, LAMP5, CHRNA1, PLD1, LILRA2, MAST1, RNF10, CORO1B, COPG1, PAK3, EDN1, CSF2RB, RAPGEF4, PDZK1IP1, PRDM1, DYSF,
SLAMF7, NRCAM, RNF208, CNTN2, MICA, SERPINI1, NDUFV1, RGL1, HLA-E, CERS6, SYT1, TNFSF18, GH1, ABCB9, RNF130, SNN, TNNT2, OLA1, AIF1, ATP1A3, SCARB1, RRAS, PTPRS, MYL11, ANAPC5,
HEY2, EPN1, TBCE, ACVR1B, GNB1, DDAH1, TIMM44, KLK12, TUBA8, SIRT5, EPX, HAND2, EPB41L3, COG7, HPS1, GJD2, CALB2, SLC38A12, FSHB, ARF1, PLPBP, HOXA3, PTPRB, PRDM8, RND3,
NUTF2, RAB35, KLK10, HLA-A, AVP, HAO2, NKAIN1, GIPC2, KLF3, MECR, ICAM1, HJURP, RNF126P1, TMEM160, GPRC5D, UGT2B28, ATOH1, FOXO3, SLC17A4, NYX, AGAP1, SYT5, TXK, DHRS3, MILR1,
KCMF1, IRF1, P2RY14, DNASE2, KEL, MAPK3, CLEC1A, FGF21, PLD3, ACO2, CHST7, DUS1L, KCNS3, DOK3, PTCRA, PLAAT3, CAPN9, ASB6, NCDN, TRH, PAPSS2, TGFA, TH, PLEKHO2, ACTB,
PREP, TMEM176A, PTMA, MTRF1, PRSS53, CD72, PPP2R1A, ABCG4, VAMP3, SYN1, SIGLEC5, HSD17B8, VCAM1, MS4A3, AP2S1, RPL14, ZFPL1, ADIPOR1, SERPINB9, SH3YL1, RND1, HRAS, EGOT, URB2, RENBP,
DEPP1, CNPY3, FOXN1, SIRT2, TNFRSF17, GYPC, PRG2, CYP11A1, GSN, SCGB2A1, LDLR, MYCT1, TCF15, ST3GAL4, P2RY2, CHRNE, DENND1C, FZD9, PI3, SMPDL3B, SLC6A3, ICAM3, UBE2J1, SOX21, NTRK1,
NOCT, MAPK13, MTERF3, SERPINB8, ITPKC, DDAH2, SLC18A2, MAG, BBC3, BOK, EXTL1, IKZF4, FOXL1, TEK, CCL25, FFAR3, PBRM1, NXPE3, LRPPRC
